Organism: Homo sapiens
Source: Harmonizome dataset Tahoe Therapeutics Tahoe 100M Perturbation Atlas
Set type: drug perturbation
Association: gene-drug perturbation associations by differential expression of gene following drug perturbation
Measurement: gene expression by RNA-seq

Increased expression (100):
- PLEC (plectin)
- MYH9 (myosin heavy chain 9)
- IGFBP3 (insulin like growth factor binding protein 3)
- TMSB4X (thymosin beta 4 X-linked)
- FTH1 (ferritin heavy chain 1)
- LAMB3 (laminin subunit beta 3)
- HLA-B (major histocompatibility complex, class I, B)
- IFI27 (interferon alpha inducible protein 27)
- KRT8 (keratin 8)
- EEF2 (eukaryotic translation elongation factor 2)
- LOC112694756 (uncharaterized LOC112694756)
- DSPP (dentin sialophosphoprotein)
- HSP90B1 (heat shock protein 90 beta family member 1)
- MSN (moesin)
- NFKBIZ (NFKB inhibitor zeta)
- SDC4 (syndecan 4)
- STAT1 (signal transducer and activator of transcription 1)
- VEGFA (vascular endothelial growth factor A)
- SQSTM1 (sequestosome 1)
- LDHA (lactate dehydrogenase A)
- TXNIP (thioredoxin interacting protein)
- MT2A (metallothionein 2A)
- MAP1B (microtubule associated protein 1B)
- LAMC2 (laminin subunit gamma 2)
- NONO (non-POU domain containing octamer binding)
- FBXO32 (F-box protein 32)
- HLA-A (major histocompatibility complex, class I, A)
- KRT18 (keratin 18)
- DUSP10 (dual specificity phosphatase 10)
- CTSB (cathepsin B)
- IFIT3 (interferon induced protein with tetratricopeptide repeats 3)
- DDX60 (DExD/H-box helicase 60)
- ACTG1 (actin gamma 1)
- TPM3 (tropomyosin 3)
- CALR (calreticulin)
- HNRNPA1 (heterogeneous nuclear ribonucleoprotein A1)
- SOX4 (SRY-box transcription factor 4)
- PLAU (plasminogen activator, urokinase)
- WSB1 (WD repeat and SOCS box containing 1)
- KRT7 (keratin 7)
- BHLHE40 (basic helix-loop-helix family member e40)
- MYO5B (myosin VB)
- GPRC5A (G protein-coupled receptor class C group 5 member A)
- PLAUR (plasminogen activator, urokinase receptor)
- DBN1 (drebrin 1)
- HNRNPH1 (heterogeneous nuclear ribonucleoprotein H1)
- G0S2 (G0/G1 switch 2)
- YBX3 (Y-box binding protein 3)
- AHNAK2 (AHNAK nucleoprotein 2)
- TNIP1 (TNFAIP3 interacting protein 1)
- MAP4K4 (mitogen-activated protein kinase kinase kinase kinase 4)
- ARRDC3 (arrestin domain containing 3)
- HSPA8 (heat shock protein family A (Hsp70) member 8)
- SEMA3B (semaphorin 3B)
- IFI6 (interferon alpha inducible protein 6)
- LRATD2 (LRAT domain containing 2)
- YWHAZ (tyrosine 3-monooxygenase/tryptophan 5-monooxygenase activation protein zeta)
- SRRM2 (serine/arginine repetitive matrix 2)
- NUMA1 (nuclear mitotic apparatus protein 1)
- UBE2E1 (ubiquitin conjugating enzyme E2 E1)
- MACF1 (microtubule actin crosslinking factor 1)
- YWHAG (tyrosine 3-monooxygenase/tryptophan 5-monooxygenase activation protein gamma)
- RAD23B (RAD23 nucleotide excision repair protein B)
- PRPF38B (pre-mRNA processing factor 38B)
- PGBD5 (piggyBac transposable element derived 5)
- TJP2 (tight junction protein 2)
- HIF1A (hypoxia inducible factor 1 subunit alpha)
- HRNR (hornerin)
- PTTG1IP (PTTG1 interacting protein)
- NDRG1 (N-myc downstream regulated 1)
- RPL3 (ribosomal protein L3)
- ITGA3 (integrin subunit alpha 3)
- SLC2A1 (solute carrier family 2 member 1)
- UPP1 (uridine phosphorylase 1)
- PDIA4 (protein disulfide isomerase family A member 4)
- CNBP (CCHC-type zinc finger nucleic acid binding protein)
- OPTN (optineurin)
- SUPT5H (SPT5 homolog, DSIF elongation factor subunit)
- OCIAD2 (OCIA domain containing 2)
- HYOU1 (hypoxia up-regulated 1)
- MX2 (MX dynamin like GTPase 2)
- RPL37 (ribosomal protein L37)
- CFB (complement factor B)
- IFIT2 (interferon induced protein with tetratricopeptide repeats 2)
- MKRN1 (makorin ring finger protein 1)
- CTNNB1 (catenin beta 1)
- HSPA9 (heat shock protein family A (Hsp70) member 9)
- IFITM3 (interferon induced transmembrane protein 3)
- ANXA1 (annexin A1)
- NFE2L1 (NFE2 like bZIP transcription factor 1)
- ADAR (adenosine deaminase RNA specific)
- H3-3B (H3.3 histone B)
- MYL6 (myosin light chain 6)
- COXFA4L3 (cytochrome c oxidase associated subunit FA4L3)
- HNRNPU (heterogeneous nuclear ribonucleoprotein U)
- NIBAN2 (niban apoptosis regulator 2)
- ISG15 (ISG15 ubiquitin like modifier)
- COPG1 (coat protein complex I subunit gamma 1)
- NR3C2 (nuclear receptor subfamily 3 group C member 2)
- PRKAR1A (protein kinase cAMP-dependent type I regulatory subunit alpha)

Decreased expression (100):
FN1 GAPDH ZSWIM6 PTMA GOLGA4 ASPH ALCAM HMGA1 FNDC3B HSP90AA1 PABPC1 HSPA5 CCND1 SCD GBE1 SAMD4A GNAS KMT2E POTEF ARID4B TOP2A ZNF292 LPP MKLN1 PDLIM5
TM4SF1 S100A10 WASF2 SEC31A GPBP1 CD55 RPS6 RPS23 STRN3 EFNA5 MBNL1 FNIP1 MAP4 PAPOLA TMEM263 CD109 CERT1 RPS8 ANKHD1 SMURF2 TTC3 NIPBL ANXA2 ZFAND3 LIMCH1
ERBIN HNRNPC ASH1L TPT1 RAB1A NAP1L1 MIS18BP1 INTS6 RPL34 NUCKS1 SPAG9 UBC RCOR1 SLC5A3 RAB7A SLC38A1 RPL8 CTBP2 DCBLD2 PTK2 KDM5B RBM25 DYRK1A ABTB2 RUNX1
CALM2 IFRD1 TAF1D RLF SMCHD1 CD2AP RBPJ FBXO11 ANLN USP15 SETD5 RNF145 ARL6IP1 NAV2 NUMB HELZ ELF2 ZFP36L1 DEK NF1 ARF4 JMJD1C SEC24A CAPN2 DSCAM

Set: Riluzole hydrochloride_NCI-H2347
Riluzole hydrochloride perturbation in NCI-H2347 cell line (Tahoe Therapeutics)
